# CPC010 HEPG2 6H-BRD-K05331696-10.0

Organism: Homo sapiens
Source: Enrichr library LINCS L1000 Chem Pert
Set type: genes differentially expressed after treatment with a drug or compound
Resource: https://clue.io/

Up-regulated or higher (76):
SYNGR3, AASS, GPRASP3, SH3BP5, CLN3, NOX4, CDH3, ATP2B2, CLCNKB, DTL, ARL6IP1, ATP1B1, HSPH1, UTP14A, TADA3, ERLIN1, HFE, HSP90B1, NPEPL1, KLHL20, NR0B2, ITCH, ISG20L2, OGT, EML3,
ADIPOR2, BRD3OS, ZNF586, IL21R, ASRGL1, IL12A, HLTF, CDHR1, ALDOB, CACNA1I, KRT5, HLF, ITGA8, PLEKHH3, REEP5, MELK, ELK4, HOXB8, ERGIC3, HMOX1, PHGDH, RREB1, NTRK2, RFC2, IGHM,
CCL25, VPS26C, CD86, GAS2, SLC5A6, TG, DNASE1L1, INPP5D, SLC27A3, FBXO9, ATP2B3, DSP, EIF3M, MARS1, PTK2B, ATP2B1, DICER1, IFNGR1, HEBP1, LHX1, ANK1, AHSG, BNIP3, GABPB1, LOXL1,
ADH5

Down-regulated or lower (44):
- ACRV1 (acrosomal vesicle protein 1)
- AICDA (activation induced cytidine deaminase)
- AP3S2 (adaptor related protein complex 3 subunit sigma 2)
- APOBEC3A (apolipoprotein B mRNA editing enzyme catalytic subunit 3A)
- APOE (apolipoprotein E)
- APOOL (apolipoprotein O like)
- ARHGAP15 (Rho GTPase activating protein 15)
- ARID3B (AT-rich interaction domain 3B)
- ARTN (artemin)
- ASAP3 (ArfGAP with SH3 domain, ankyrin repeat and PH domain 3)
- ASCL1 (achaete-scute family bHLH transcription factor 1)
- BABAM2 (BRISC and BRCA1 A complex member 2)
- BCAP29 (B cell receptor associated protein 29)
- BCL2A1 (BCL2 related protein A1)
- BEND5 (BEN domain containing 5)
- CAPNS1 (calpain small subunit 1)
- CAPRIN1 (cell cycle associated protein 1)
- CCDC33 (coiled-coil domain containing 33)
- CCND3 (cyclin D3)
- CDH19 (cadherin 19)
- CDH2 (cadherin 2)
- CLDN11 (claudin 11)
- COCH (cochlin)
- CPNE6 (copine 6)
- CPOX (coproporphyrinogen oxidase)
- DEPDC1 (DEP domain containing 1)
- DGCR6L (DiGeorge syndrome critical region gene 6 like)
- DNAAF2 (dynein axonemal assembly factor 2)
- DYRK2 (dual specificity tyrosine phosphorylation regulated kinase 2)
- EID1 (EP300 interacting inhibitor of differentiation 1)
- EPB41L1 (erythrocyte membrane protein band 4.1 like 1)
- FOXJ3 (forkhead box J3)
- GCAT (glycine C-acetyltransferase)
- GYPA (glycophorin A (MNS blood group))
- H4C4 (H4 clustered histone 4)
- LRPAP1 (LDL receptor related protein associated protein 1)
- LRRC15 (leucine rich repeat containing 15)
- MSX1 (msh homeobox 1)
- PIN1P1 (peptidylprolyl cis/trans isomerase, NIMA-interacting 1 pseudogene 1)
- PTPRK (protein tyrosine phosphatase receptor type K)
- SERPINA6 (serpin family A member 6)
- SRCAP (Snf2 related CREBBP activator protein)
- STAMBP (STAM binding protein)
- TWF2 (twinfilin actin binding protein 2)
